# BRD-K45205755_-666_HCC515_6.0_h_10.0_um

Organism: Homo sapiens
Source: Harmonizome dataset LINCS L1000 CMAP Signatures of Differentially Expressed Genes for Small Molecules
Set type: small molecule perturbation
Association: gene-small molecule associations by differential expression of gene following small molecule perturbation
Measurement: gene expression by L1000 assay

Increased expression (41):
SAT1, NFKBIA, DDX3Y, HERPUD1, EGR1, FNDC3B, STXBP1, EIF1AY, ID2, EIF1, RBM47, HMOX1, LTF, CDH2, STC2, DNAJB9, FOS, PAN2, DSP, BAG3, ME1, BTG1, NPC2, TXNIP, MT1X,
MED1, CYP1B1, 1060P11.3, NKX3-1, SPP1, MGP, HSPA2, XBP1, RPS4Y1, DDIT3, CA12, S100A7, CD55, GRB14, KDM5D, KRT14

Decreased expression (30):
DPYSL3, PSCA, FST, DKK3, MN1, PEG10, ST6GALNAC5, FGFR3, PDLIM3, SPON2, FHL1, CADM1, TNFSF4, BID, C1R, APOB, PPP1R3C, EMG1, APOC3, CALD1, PXDN, RGS1, ADH1B, HSD17B2, CD36,
SDC1, SST, CPE, FABP4, THBS1
